Organism: Mus musculus
Source: Enrichr library SysMyo Muscle Gene Sets
Set type: genes differentially expressed in disease samples or models against controls
Resource: http://sys-myo.rhcloud.com/

Down-regulated or lower (193):
2210016L21Rik 5730409E04Rik 6430571L13Rik 8430429K09Rik Abcb4 Abcd1 Actr1b Adgrl1 Aga Alg2 Alg3 Alpk3 Arhgap10 Atp1b2 Atp6v0a1 AU040320 B330016D10Rik Bag6 Bcl2l13 Bmpr1a Cacnb1 Camk2g Capn3 Carm1 Ccdc59
Ccdc6 Ccdc86 Ccm2 Ccn4 Ccnk Cilp2 Cisd3 Cited4 Clcn1 Cnn2 Coa8 Col11a2 Col1a1 Col1a2 Col2a1 Coq2 Coq5 Cox10 Crybb1 Csde1 Csnk1e Ctdnep1 Ctdsp1 Dag1 Dagla
Dcakd Dcn Ddx19a Ddx24 Dele1 Dennd4b Dhcr7 Dmd Dnajc27 Dpp9 Dst E2f6 Eif4ebp2 Eloa Emid1 Emsy Fam114a2 Fastk Fgf18 Fgf6 Fkbp4 Fkrp Fmod Gatc Gemin7
Gid4 Git1 Gm16364 Gps2 H1f2 H2bc6 H3c15 Hipk2 Homer2 Hoxd8 Hs6st1 Hsf1 Ifngr2 Ino80b Isg20 Itfg2 Jarid2 Jph2 Jun Jup Kcnc4 Kcnh2 Kcnn2 Klc2 Klf13
Lbx1 Ldb3 Lhpp Lppos Lsm2 Ltbp4 Med16 Mlf2 Mocs3 Mpv17 Mrpl19 Mrtfa mt-Nd5 Mtfr2 Mtss2 Mybbp1a Mypn Nabp2 Ncdn Ndst1 Ndufa10 Nf2 Nfic Nhlrc2 Nprl3
Nr1d1 Parm1 Pcca Pde4a Pdgfa Pdk2 Pdlim7 Pggt1b Podxl2 Pold2 Popdc2 Ppp2r5b Prcc Prkaca Prkar2a Prorsd1 Prpf8 Psg23 Psme3 Pttg1 Pycr1 Rab3a Rabl6 Rad23a Raver1
Rbm38 Rfng Rnf123 Rpp21 Scaf1 Scn4a Ski Slc16a3 Slc25a39 Slc35c1 Slc39a13 Slc43a1 Smad4 Smarcd3 Smco1 Smn1 Snhg6 Snrnp27 Stim1 Stk40 Strn3 Suclg2 Tcea3 Tle5 Tln2
Tmcc2 Tmsb15a Tnpo3 Tpcn1 Trdn Ttc7b Tti1 Ttyh2 Tubg1 Ube2o Ubl7 Unc5a Uqcr10 Vps52 Wdtc1 Wnk2 Ywhae Zfp358

Gene list: MGS870 Murine age3wk gastroc mdx v WT E-MEXP-1623
Study: E-MEXP-1623
